Gene set: Daptomycin_LS 180
Species: Homo sapiens
Database: Harmonizome dataset Tahoe Therapeutics Tahoe 100M Perturbation Atlas
Description: Daptomycin perturbation in LS 180 cell line (Tahoe Therapeutics)
Set type: drug perturbation
Association: gene-drug perturbation associations by differential expression of gene following drug perturbation
Measurement: gene expression by RNA-seq

Increased expression (100):
- HSP90AA1 (heat shock protein 90 alpha family class A member 1)
- GPRC5A (G protein-coupled receptor class C group 5 member A)
- RPS6 (ribosomal protein S6)
- FAM13A (family with sequence similarity 13 member A)
- MDM2 (MDM2 proto-oncogene)
- SRRM2 (serine/arginine repetitive matrix 2)
- DSPP (dentin sialophosphoprotein)
- EREG (epiregulin)
- CENPF (centromere protein F)
- CEACAM5 (CEA cell adhesion molecule 5)
- TPM4 (tropomyosin 4)
- HSP90AB1 (heat shock protein 90 alpha family class B member 1)
- ANXA2 (annexin A2)
- YWHAZ (tyrosine 3-monooxygenase/tryptophan 5-monooxygenase activation protein zeta)
- P4HA1 (prolyl 4-hydroxylase subunit alpha 1)
- HSP90B1 (heat shock protein 90 beta family member 1)
- NPM1 (nucleophosmin 1)
- MUC5AC (mucin 5AC, oligomeric mucus/gel-forming)
- TMSB4X (thymosin beta 4 X-linked)
- GCC2 (GRIP and coiled-coil domain containing 2)
- EIF3A (eukaryotic translation initiation factor 3 subunit A)
- ACTG1 (actin gamma 1)
- TXNIP (thioredoxin interacting protein)
- ZNF292 (zinc finger protein 292)
- CENPE (centromere protein E)
- KTN1 (kinectin 1)
- CALM2 (calmodulin 2)
- S100A6 (S100 calcium binding protein A6)
- ERRFI1 (ERBB receptor feedback inhibitor 1)
- DSG2 (desmoglein 2)
- MKI67 (marker of proliferation Ki-67)
- KRT18 (keratin 18)
- H1-0 (H1.0 linker histone)
- ASCC3 (activating signal cointegrator 1 complex subunit 3)
- PTPRR (protein tyrosine phosphatase receptor type R)
- EIF5B (eukaryotic translation initiation factor 5B)
- HNRNPA2B1 (heterogeneous nuclear ribonucleoprotein A2/B1)
- MXI1 (MAX interactor 1, dimerization protein)
- SMC4 (structural maintenance of chromosomes 4)
- KMT2E (lysine methyltransferase 2E (inactive))
- HSPD1 (heat shock protein family D (Hsp60) member 1)
- S100A10 (S100 calcium binding protein A10)
- PCM1 (pericentriolar material 1)
- KDM2A (lysine demethylase 2A)
- KIF5B (kinesin family member 5B)
- ASPM (assembly factor for spindle microtubules)
- ERC2 (ELKS/RAB6-interacting/CAST family member 2)
- OGA (O-GlcNAcase)
- AKAP12 (A-kinase anchoring protein 12)
- SLTM (SAFB like transcription modulator)
- JMJD1C (jumonji domain containing 1C)
- ATRX (ATRX chromatin remodeler)
- RPS12 (ribosomal protein S12)
- TPX2 (TPX2 microtubule nucleation factor)
- PERP (p53 apoptosis effector related to PMP22)
- TOP2A (DNA topoisomerase II alpha)
- PRRC2C (proline rich coiled-coil 2C)
- EGLN1 (egl-9 family hypoxia inducible factor 1)
- B3GNT5 (UDP-GlcNAc:betaGal beta-1,3-N-acetylglucosaminyltransferase 5)
- RPL5 (ribosomal protein L5)
- EHF (ETS homologous factor)
- RREB1 (ras responsive element binding protein 1)
- CEP55 (centrosomal protein 55)
- KPNB1 (karyopherin subunit beta 1)
- H2AZ1 (H2A.Z variant histone 1)
- LIMA1 (LIM domain and actin binding 1)
- LMNA (lamin A/C)
- SET (SET nuclear proto-oncogene)
- UACA (uveal autoantigen with coiled-coil domains and ankyrin repeats)
- ELF3 (E74 like ETS transcription factor 3)
- MUC13 (mucin 13, cell surface associated)
- CBX3 (chromobox 3)
- CDH17 (cadherin 17)
- CAPRIN1 (cell cycle associated protein 1)
- CTTN (cortactin)
- GOLGA4 (golgin A4)
- CKAP2 (cytoskeleton associated protein 2)
- SLK (STE20 like kinase)
- DST (dystonin)
- HP1BP3 (heterochromatin protein 1 binding protein 3)
- SERPINB5 (serpin family B member 5)
- ARHGAP21 (Rho GTPase activating protein 21)
- NAMPT (nicotinamide phosphoribosyltransferase)
- RLF (RLF zinc finger)
- WASF2 (WASP family member 2)
- LUC7L3 (LUC7 like 3 pre-mRNA splicing factor)
- BZW1 (basic leucine zipper and W2 domains 1)
- SPATS2L (spermatogenesis associated serine rich 2 like)
- SYNCRIP (synaptotagmin binding cytoplasmic RNA interacting protein)
- RPL11 (ribosomal protein L11)
- CDCP1 (CUB domain containing protein 1)
- KIF13A (kinesin family member 13A)
- CANX (calnexin)
- ANP32B (acidic nuclear phosphoprotein 32 family member B)
- FNBP1L (formin binding protein 1 like)
- DSTN (destrin, actin depolymerizing factor)
- NUCKS1 (nuclear casein kinase and cyclin dependent kinase substrate 1)
- DNAJC5 (DnaJ heat shock protein family (Hsp40) member C5)
- EIF5 (eukaryotic translation initiation factor 5)
- CKAP5 (cytoskeleton associated protein 5)

Decreased expression (100):
SLC12A2, HSPA5, GMDS, MYO1E, NALF1, SLC7A11, ATP1B1, CEMIP, AGAP1, LOC112694756, GPHN, ANTXR2, ACTN4, LDHA, ONECUT3, VCL, CD55, GAPDH, TMSB10, FNDC3B, TRIM2, TUBB4B, FAT1, PDLIM5, GREB1L,
PKM, ITPR2, PTPRK, CADPS, MGAT5, LOC102724023, APBB2, PHLDA1, ZSWIM6, SMYD3, GAREM1, IMMP2L, TNS4, PARD3B, RPLP1, NEBL, RACK1, BTBD9, ATP2B1, EXT1, FOXO1, TUBA1B, FHIT, P4HB, IARS1,
ASPH, EEPD1, LRCH1, MT2A, TTC3, BCAT1, NR4A1, SEPTIN9, SNTB1, MBNL1, PARD3, TUBB, SOX9, ABR, CCSER1, FOS, MYO5B, LMO7, PRG2, HMGA1, NCEH1, HDLBP, TBC1D8, RAD51B, EGR1,
SLC7A1, EIF4A2, GRB10, PDE4D, PTPRG, BAIAP2L1, DIP2B, TNFRSF21, ABLIM1, UBE2H, RAB3GAP1, TGFBR2, PKP2, TGFBR3, GRIN2B, ATXN1, UBC, MECOM, DLGAP1, VMP1, MUC6, MKNK2, PPP3CA, CEMIP2, NPAS2
